RETREG1
Homo sapiens, Harmonizome dataset LINCS L1000 CMAP CRISPR Knockout Consensus Signatures

reticulophagy regulator 1 (NCBI Entrez Gene Database, 54463)

Link: https://ncbi.nlm.nih.gov/gene/54463
Set type: gene perturbation
Association: gene-gene associations by differential expression of gene A following perturbation of gene B
Measurement: gene expression by L1000 assay

Increased expression (250):
LSM5 COG7 NEFH IFI27 LGALS3BP XIC CXCL13 IFI6 ISG15 IFIT1 GREB1 TUBB2A RNF167 AKAP12 NELL2 RCAN1 MATN2 MT1X JARID2 IFI44L NPIPB3 MYO1B IFIT3 NSG1 MT2A
ABCG2 OAS1 CDH2 TRIM22 OCRL SYBU EDNRB IFI16 TUBB2B CD3D MX2 NEFM HERC5 MAT2A IFI44 MX1 CEP15 MT1H NUDT4 PNMA1 IL2RG SLC4A4 MCAM OAS2 MT1G
USP18 SELL SLC39A6 NR4A2 SERPINB2 TARBP1 MARCKS CYP1A1 HERC6 MT1HL1 NES ACOT7 TFF1 DEFB4A NMB KRT1 IRF7 BST2 CD200 PHLDA1 RIGI KCNJ16 GYPC HAL CD93
ERAP2 OLFM1 CCNB1 CAV2 PTHLH PMEL S100A10 XAF1 PARM1 CCL20 MAP2K6 CRYBG1 MT1E TYR POLR3G ATP6V1D TNC RPS27L OASL ESYT1 DHTKD1 MXI1 PLVAP RNASET2 TMEM131
BLTP2 RGS4 PAN2 S100B SYT1 LCP2 GM2A BIRC3 SLC2A3 C1orf54 PLP1 LRP4 ADPRM ADGRG2 FCMR MACF1 PHACTR1 ARG2 MT1F DARS1 RNF125 FOSB LXN VWF MOAP1
NR2F2 NAV2 ALDH7A1 LANCL2 BCAS3 METTL9 SNAP25 MLANA PFDN4 MPPED2 MEN1 GNA13 STK10 THBD PTEN RLN1 AP1S2 MYO1C ANK2 IFIT2 ZNF589 MCL1 CRABP1 PBX3 LARS1
DCLRE1C CAV1 ITGA4 LRRN3 KDM3A THPO GPR137B PAPSS2 PTGER4 SLC16A2 CRABP2 CA14 RPL36 FABP5 STEAP1 KLF4 OAS3 MAGED2 SP110 SMC1A HGD GPM6B DDX60 FAR2 TMEM35A
TOMM20 KCNJ8 NDRG1 C1QBP LAMP3 ELOVL2 CHGB PAGE4 CDH5 ADGRL4 BPHL NAP1L1 ADRA2A ACTG2 RPS26 CXCL8 R3HDM2 DPYS SMS NVL MPHOSPH8 PEBP1 RALB ARL4A ZNF337
GNAI1 PDE8A IGF1 ISG20 CSRP2 TBC1D4 ME2 NID1 FKBP9 CCT6A C6orf62 RSAD2 KIF5C CCL17 ALDH1A2 SERPINB4 HOMER1 HBEGF SVIL WNT4 FOXO1 NR3C1 ACP3 SORD TENT5A
RARRES2 OFD1 SALL1 ATP5MC2 TMEM87A MDM2 CCL5 TGFBR2 MICAL1 PIR ZNF721 TDRD7 NIT2 ATOX1 KMO IER5 VEGFA MID1 DNTT DIAPH2 GPR183 TIGAR FCGBP REG1A IRF9

Decreased expression (248):
MAP7, S100A8, LTF, KRT19, KRT7, S100A9, SLPI, GNAS, PERP, DNAJA3, CHI3L1, SOX9, AKR1C3, VTCN1, FGFR3, CRISP3, RNASE1, RPS4Y1, MAGEA3, LIMCH1, KRAS, COL10A1, FTH1, SERPINA1, SERPINB5,
TNS3, ASPN, CTSZ, EPHX1, GET1, PPL, AMIGO2, PSD3, PROM1, DLK1, CLU, SLCO4A1, PPP1R3C, GUCY1A1, FPR1, EREG, CLDN10, ST6GALNAC5, FOLR1, S100A2, GNA11, PLPP2, PDGFRA, NINJ2, TM4SF1,
CEACAM6, TIMM17B, GABRP, TPSAB1, HSD17B2, MFAP5, SHB, DCN, COMP, COL11A1, CD163, VSIG4, MYO6, TIMP3, FABP4, IDH2, LOXL1, ACTN4, VCAM1, ELANE, CLC, CYB5R2, CD14, RAB40B, C5AR1,
TRPS1, S100A12, INHBA, PLBD1, NNMT, H1-0, H1-2, FARP1, NRGN, KRT23, ALOX5, SAMSN1, CILP, UPK1B, CD9, C3, DEFA4, DSP, PTPN3, ITGBL1, MICAL2, DEPTOR, ENPP4, TPD52L1, PITX1,
CP, CAMP, PDXK, ART3, TNFAIP6, COLEC12, NMU, DDAH1, TCF4, TMPRSS4, CCR1, CLDN4, SLC39A8, LDOC1, PAX6, ALDH1A1, ADAMTS1, ELN, SDC2, KLF5, PON3, TLR4, DHCR7, PHACTR2, RAB25,
PLAAT1, CHST15, AMDHD2, CPA3, LSR, S100P, PRKCZ, EPCAM, KAZN, MGLL, EFHD1, SCGB1D2, EPS8L2, FOXG1, BICC1, SUB1, CALR, IRF6, TUBA4A, KCNS3, SLC27A6, GATM, GRIA2, POLR2E, CLEC5A,
USP25, P4HTM, IFITM3, AGPAT2, PPIF, CEACAM8, PAPSS1, DRAM1, RCAN2, MLF1, KIF5B, DVL1, SLC26A2, CPB1, TESMIN, BHLHE41, SLC1A1, MBL2, MMP7, C1RL, SLC38A1, PFKL, DEPP1, SCRG1, SMAD7,
SRC, ALDH2, AKR1C2, AMH, AKR1C1, FCGR3B, RAPGEF5, SNRPB, CCNE1, NXN, CYBA, CDK2AP1, HBD, BPI, DSE, MECOM, ZBTB18, SNX7, IMPA2, KLF13, SLC34A2, KRT5, SIK1, RAPSN, THOC6,
DHCR24, INPP5A, SPAG6, CST6, CLEC7A, MAP3K5, SLC39A4, LCN2, POLR2I, RIPK4, BSG, FAM114A1, CDC34, MAGEB2, CDS1, S100A4, RFTN1, HOPX, SELENOP, UGT2B28, NDUFAF3, LRIG1, TWIST1, CUEDC1, COL6A2,
RER1, EXPH5, MGAT4B, ST14, C3AR1, AURKB, ELK3, MGAM, SPP1, NEAT1, SDC1, STK39, MOXD1, GULP1, EIF5A, SLC9D1, MAEA, PDGFC, BGN, GCHFR, LYZ, LRBA, MARCO
